# Posaconazole_HS-578T

Organism: Homo sapiens
Source: Harmonizome dataset Tahoe Therapeutics Tahoe 100M Perturbation Atlas
Set type: drug perturbation
Association: gene-drug perturbation associations by differential expression of gene following drug perturbation
Measurement: gene expression by RNA-seq

Posaconazole perturbation in HS-578T cell line (Tahoe Therapeutics)

Increased expression (100):
NDRG1, COL6A3, TRIO, SPOCK1, MYH9, FNDC3B, CADM1, KCNMA1, UBR5, ELL2, ATP13A3, NAV2, GBE1, SOD2, LOXL2, PDE10A, JARID2, HMGCS1, HIVEP2, CXCL8, GRB10, BNIP3L, SPAG9, CDH13, SPTBN1,
PLOD2, SCD, ADAM17, MTSS1, SQLE, LDHA, BHLHE40, ESYT2, ARRDC3, SMAD3, KLF7, RND3, PRELID2, ITGA5, CALR, FMNL2, YWHAZ, PDIA6, RERE, ANXA1, FBXO32, ZNF292, RUNX1, VEGFA, CAMTA1,
TIMP3, NAMPT, SREBF2, P4HA1, CD109, TNFRSF10B, INSIG1, MACF1, ERO1A, MBOAT2, KDM3A, MMAB, MRTFA, COL4A1, LPP, APP, FLNB, KMT2C, DLG1, FDFT1, ATXN1, EGFR, BBX, ELOVL5, RAB6A,
ROBO1, HOOK2, ENO1, TNS1, TSC22D2, PTPRJ, TRAM2, CCNL1, ITGB1, HSP90AB1, HSPA9, CYP51A1, ZFAND3, FAM13A, NKAIN3, SLC6A6, ASAP1, YWHAQ, UAP1, CLIC4, CCNY, LHFPL2, ANKRD11, AKT3, NRIP1

Decreased expression (100):
- VIM (vimentin)
- GAPDH (glyceraldehyde-3-phosphate dehydrogenase)
- COL1A1 (collagen type I alpha 1 chain)
- HSPA5 (heat shock protein family A (Hsp70) member 5)
- ACTG1 (actin gamma 1)
- TMSB10 (thymosin beta 10)
- COL1A2 (collagen type I alpha 2 chain)
- IGFBP3 (insulin like growth factor binding protein 3)
- MT2A (metallothionein 2A)
- HMGA2 (high mobility group AT-hook 2)
- RPS6 (ribosomal protein S6)
- FBN1 (fibrillin 1)
- GLIS3 (GLIS family zinc finger 3)
- PTMA (prothymosin alpha)
- RPS8 (ribosomal protein S8)
- TMEM158 (transmembrane protein 158)
- HLA-B (major histocompatibility complex, class I, B)
- CALD1 (caldesmon 1)
- RPL35A (ribosomal protein L35a)
- PABPC1 (poly(A) binding protein cytoplasmic 1)
- ALCAM (activated leukocyte cell adhesion molecule)
- MARCKS (myristoylated alanine rich protein kinase C substrate)
- FTL (ferritin light chain)
- IER3 (immediate early response 3)
- FN1 (fibronectin 1)
- CAVIN1 (caveolae associated protein 1)
- EIF1 (eukaryotic translation initiation factor 1)
- DPYD (dihydropyrimidine dehydrogenase)
- WWTR1 (WW domain containing transcription regulator 1)
- OSMR (oncostatin M receptor)
- PALLD (palladin, cytoskeletal associated protein)
- S100A9 (S100 calcium binding protein A9)
- AHNAK (AHNAK nucleoprotein)
- ZBTB20 (zinc finger and BTB domain containing 20)
- RPL28 (ribosomal protein L28)
- S100A6 (S100 calcium binding protein A6)
- TPT1 (tumor protein, translationally-controlled 1)
- RRBP1 (ribosome binding protein 1)
- CALM1 (calmodulin 1)
- TRPS1 (transcriptional repressor GATA binding 1)
- LGALS1 (galectin 1)
- RPL5 (ribosomal protein L5)
- RPL19 (ribosomal protein L19)
- VDAC1 (voltage dependent anion channel 1)
- RPL8 (ribosomal protein L8)
- RPLP1 (ribosomal protein lateral stalk subunit P1)
- LOC112694756 (uncharaterized LOC112694756)
- POTEF (POTE ankyrin domain family member F)
- RPS19 (ribosomal protein S19)
- RPLP2 (ribosomal protein lateral stalk subunit P2)
- SLC7A2 (solute carrier family 7 member 2)
- RPL12 (ribosomal protein L12)
- RPL26 (ribosomal protein L26)
- TGFBI (transforming growth factor beta induced)
- NREP (neuronal regeneration related protein)
- PDE3A (phosphodiesterase 3A)
- TUBB (tubulin beta class I)
- LMNA (lamin A/C)
- PAPPA (pappalysin 1)
- VCL (vinculin)
- IL6 (interleukin 6)
- PFN1 (profilin 1)
- RPL11 (ribosomal protein L11)
- ANTXR2 (ANTXR cell adhesion molecule 2)
- RPS27A (ribosomal protein S27a)
- UQCRB (ubiquinol-cytochrome c reductase binding protein)
- RFX8 (regulatory factor X8)
- TAPBP (TAP binding protein)
- RPS13 (ribosomal protein S13)
- RPLP0 (ribosomal protein lateral stalk subunit P0)
- CLMP (CXADR like cell adhesion molecule)
- DCBLD2 (discoidin, CUB and LCCL domain containing 2)
- CD44 (CD44 molecule (IN blood group))
- CCND1 (cyclin D1)
- MYADM (myeloid associated differentiation marker)
- CYB5R3 (cytochrome b5 reductase 3)
- RPS5 (ribosomal protein S5)
- RACK1 (receptor for activated C kinase 1)
- RPS3 (ribosomal protein S3)
- SH3BGRL3 (SH3 domain binding glutamate rich protein like 3)
- RPS21 (ribosomal protein S21)
- RPS14 (ribosomal protein S14)
- RPL36 (ribosomal protein L36)
- MTDH (metadherin)
- SRGN (serglycin)
- RPL37A (ribosomal protein L37a)
- DSTN (destrin, actin depolymerizing factor)
- PRSS23 (serine protease 23)
- RPS15 (ribosomal protein S15)
- PXDN (peroxidasin)
- TIMP1 (TIMP metallopeptidase inhibitor 1)
- P4HB (prolyl 4-hydroxylase subunit beta)
- GNB1 (G protein subunit beta 1)
- RPL37 (ribosomal protein L37)
- IFITM3 (interferon induced transmembrane protein 3)
- RPS23 (ribosomal protein S23)
- ADAMTS6 (ADAM metallopeptidase with thrombospondin type 1 motif 6)
- DUSP6 (dual specificity phosphatase 6)
- CAV1 (caveolin 1)
- NRP1 (neuropilin 1)
